# CPC005 A549 6H-isoxsuprine hydrochloride-10.0

Organism: Homo sapiens
Source: Enrichr library LINCS L1000 Chem Pert
Set type: genes differentially expressed after treatment with a drug or compound
Resource: https://clue.io/

Up-regulated or higher (40):
- AMBN (ameloblastin)
- ANKRD2 (ankyrin repeat domain 2)
- ATP6V1C1 (ATPase H+ transporting V1 subunit C1)
- BABAM2 (BRISC and BRCA1 A complex member 2)
- BCAT2 (branched chain amino acid transaminase 2)
- BIRC2 (baculoviral IAP repeat containing 2)
- BRAP (BRCA1 associated protein)
- CCKBR (cholecystokinin B receptor)
- CCR1 (C-C motif chemokine receptor 1)
- CLDN7 (claudin 7)
- COG2 (component of oligomeric golgi complex 2)
- COQ8A (coenzyme Q8A)
- DAP (death associated protein)
- DENR (density regulated re-initiation and release factor)
- EPB41L1 (erythrocyte membrane protein band 4.1 like 1)
- FAM234B (family with sequence similarity 234 member B)
- FN1 (fibronectin 1)
- FOXG1 (forkhead box G1)
- FOXN1 (forkhead box N1)
- GARRE1 (granule associated Rac and RHOG effector 1)
- GNL2 (G protein nucleolar 2)
- GTF2H3 (general transcription factor IIH subunit 3)
- GYG2 (glycogenin 2)
- HHEX (hematopoietically expressed homeobox)
- HNRNPH2 (heterogeneous nuclear ribonucleoprotein H2)
- HNRNPL (heterogeneous nuclear ribonucleoprotein L)
- IGFBP6 (insulin like growth factor binding protein 6)
- ILK (integrin linked kinase)
- ITGB4 (integrin subunit beta 4)
- KCNK15 (potassium two pore domain channel subfamily K member 15)
- MBNL1 (muscleblind like splicing regulator 1)
- MELK (maternal embryonic leucine zipper kinase)
- NFX1 (nuclear transcription factor, X-box binding 1)
- NOTCH1 (notch receptor 1)
- PRAF2 (PRA1 domain family member 2)
- PTK2B (protein tyrosine kinase 2 beta)
- RASA1 (RAS p21 protein activator 1)
- SLC11A2 (solute carrier family 11 member 2)
- TCERG1 (transcription elongation regulator 1)
- TLCD3A (TLC domain containing 3A)

Down-regulated or lower (43):
- AKAP13 (A-kinase anchoring protein 13)
- ANKRD12 (ankyrin repeat domain 12)
- APOE (apolipoprotein E)
- ASF1A (anti-silencing function 1A histone chaperone)
- ASMT (acetylserotonin O-methyltransferase)
- ATP2B1 (ATPase plasma membrane Ca2+ transporting 1)
- CASKIN2 (CASK interacting protein 2)
- CD47 (CD47 molecule)
- CD81 (CD81 molecule)
- CDC5L (cell division cycle 5 like)
- CLN3 (CLN3 lysosomal/endosomal transmembrane protein, battenin)
- ECPAS (Ecm29 proteasome adaptor and scaffold)
- EDA2R (ectodysplasin A2 receptor)
- EP300 (EP300 lysine acetyltransferase)
- ERGIC3 (ERGIC and golgi 3)
- GOLGA1 (golgin A1)
- IFNW1 (interferon omega 1)
- KIAA0319L (KIAA0319 like)
- MTCL1 (microtubule crosslinking factor 1)
- NEU2 (neuraminidase 2)
- NFIB (nuclear factor I B)
- NPEPL1 (aminopeptidase like 1)
- NQO2 (N-ribosyldihydronicotinamide:quinone dehydrogenase 2)
- P2RY2 (purinergic receptor P2Y2)
- PGRMC1 (progesterone receptor membrane component 1)
- PKLR (pyruvate kinase L/R)
- PPP1R14B (protein phosphatase 1 regulatory inhibitor subunit 14B)
- REEP4 (receptor accessory protein 4)
- RPA1 (replication protein A1)
- RPL18 (ribosomal protein L18)
- RREB1 (ras responsive element binding protein 1)
- TALDO1 (transaldolase 1)
- TANC2 (tetratricopeptide repeat, ankyrin repeat and coiled-coil containing 2)
- WNT7A (Wnt family member 7A)
- WSB2 (WD repeat and SOCS box containing 2)
- ZNF148 (zinc finger protein 148)
- ZNF787 (zinc finger protein 787)
- ZNF79 (zinc finger protein 79)
- ZNHIT3 (zinc finger HIT-type containing 3)
- ZNHIT6 (zinc finger HIT-type containing 6)
- ZSCAN12 (zinc finger and SCAN domain containing 12)
- ZSCAN16 (zinc finger and SCAN domain containing 16)
- ZYX (zyxin)
